# GSE166315 5 V 0 DOCETAXEL MOUSE

Organism: Mus musculus
Source: Enrichr library RummaGEO DrugPerturbations 2025
Set type: genes differentially expressed after treatment with a drug or compound
Resource: https://rummageo.com/

Up-regulated or higher (1167):
Gprasp1, Aqp3, Per3, Spsb2, Rhoq, Glrb, Fer1l6, Dcaf6, Tspyl1, Slc4a11, Chrnb2, Itgb2, Rab31, Txnip, Aldh3b1, P2rx7, Peli3, Qpct, Pnma5, Ccdc28a, Il10rb, Rnf144b, Arrdc3, Abcd2, Sspn,
Scarb2, Ccser1, Dennd2c, Map3k9, Klhl5, Tmco6, Serpine2, Gmnn, Sh3bgrl2, Acaa2, Lamp1, Trim11, Pidd1, Arhgef3, Crabp2, Sqstm1, Hspa12a, Erbb3, Cimap1c, Tap1, Ctnnal1, Ccng1, Pde5a, Zfyve21, Etnk1,
Nxph3, Pm20d2, Gab1, Rhov, Rsad2, Parp14, Notch1, Ctsa, Khnyn, Tmem25, Ctns, Ubl3, Padi2, Slc27a1, C8g, Tgfbi, Mxd4, Pi4k2b, Fbxo31, Atp6v1d, Sgsm2, Map3k5, B4galt1, Casp7, Gadd45a,
Ggt7, Glmp, Mrc2, Tmed4, Ecm1, Ppm1k, Mxra8, Id1, Mapkapk3, Mtfr1l, Atg9b, Hmg20b, Alcam, Adamts7, Slc12a6, Mib2, Pdcl, Cyb561a3, Sdcbp, Lpin1, Gosr2, Dusp1, Adh7, S1pr2, Vamp5,
Lrrc56, Manba, Irf2bp2, Zan, Dhh, Cd55, CKMT1B, Jup, Aox1, Scaper, Bod1, Tcirg1, Cyp4v3, Bglap, Camk2b, Zc3h6, Cmtm3, Rb1, Rell2, Cd1d1, Nrn1, Fam114a1, Mafa, Aplp2, Tuba1b,
Nipal3, Pik3ip1, Tle6, Vgll4, Tgm2, B9d1, Rgs12, Nbl1, Epb41l1, Rgl3, Nectin2, Nanos1, Mov10, Abca1, Scmh1, Ptk2b, Tmem106b, Tspan17, Ptges, Pyroxd2, Hexim1, Tctn2, Slc35e3, Hmg20a, Epm2a, Hdac6,
Lancl1, Gtse1, Aopep, Cebpb, Ccnb2, Il12rb1, Isg15, Nedd9, Nbr1, Agtrap, Maged2, Arrdc1, Ctsl, Col6a1, Pik3r4, Mctp2, Mip, Dapp1, Gaa, Scamp1, Smim20, Pmaip1, Trafd1, Eps8, Ptn,
Cuedc1, Fbxl16, Oaz2, Col18a1, Ctnnb1, Il17rd, Pink1, Evpl, Pdk2, Hspa2, Cacnb3, Stk11ip, Slc8b1, Samd12, Fbxo8, Akr1a1, Slc31a2, Rhebl1, Slc22a23, Slc2a8, Oas3, Prpsap2, Unc80, Mrpl23, Exoc4,
Foxo4, Cd109, Cmpk2, Apobec1, Lgmn, Stat1, Casp3, Dcc, Coro2a, Gabarapl1, Stab1, Mlec, Klhl13, Il33, Cnnm2, Slc25a20, Ulk2, Cd68, C1rl, Rragd, Mycbp2, Zfyve27, Wbp1, Mppe1, Lypla1,
Myh1, Resf1, Cpped1, Itm2c, Cdc42se1, Btg2, Rho, Bscl2, Ptgr1, Glis3, Ndfip1, Lysmd1, Mgp, Phf21a, Mims2, Nlrc5, Greb1, Rnf135, pc, Twsg1, Apold1, Pard3b, Pnrc1, Saraf, Ezh1,
Tas1r2, Ttyh2, Cadm1, Ret, Yipf4, Hsd3b7, Rnf128, Paqr7, Inava, Serinc3, Espn, Cd38, Spp1, Capn5, Rasa2, Arhgap45, Nceh1, Fam171b, Etfbkmt, Padi1, Rab27b, Azin2, Hacl2, Cnp, Rdh10,
Crip2, Phlda3, Lgals9, Ptgs1, Traf4, Abcb8, Gfra1, Bet1, Aldh6a1, Mfsd1, Lhfpl2, Kank1, Abca2, Gamt, Sema3f, Eeig2, Armcx6, Cdip1, Nprl3, Smim14, Slc67a1, Wdr35, Frat1, Robo3, Abhd8,
Cd28, ZNF688, Slc38a9, Exoc2, Aldh1l1, Arc, Pitpnc1, Ndrg4, Vipas39, Ptk7, Pappa2, Abhd4, Tap2, Pld4, Smox, Wdr19, Dzank1, Ercc5, Rbl2, Pstpip1, Ift46, Mylip, Syap1, FTL, Mmp11,
Inhbb, Thbs2, Inpp5e, Tmem43, Ttc12, Mgst1, Scai, Prph, Skap2, Mvd, Itgb4, Tubb6, Arfgap3, Dcaf4, Nipsnap1, Tapbp, Tec, Dync2li1, Necab2, Sntb2, Lrrc28, Atp6v1a, Mmp15, Napg, Rsrp1,
Smad3, Fah, Ass1, Pip4k2c, Kdm4a, Serpini1, Man2b1, Tex15, Retreg3, Ift80, Zcchc24, Krt16, Elmo1, Serinc1, Nat9, Il11ra1, Vsig10, Gas1, Mtch1, Psap, Pla2g1b, Slc44a1, Atf3, Sema5a, Parp16, Shisa4,
Ap1s2, Creg1, Usp20, Etv1, Nxt2, Plxnd1, Dpy19l3, Zc2hc1c, Itgb8, Zbtb7c, Stk36, Mospd1, Cemip, Notum, Avil, Maf1, Bckdha, Supt4a, Psme1, Nkx3-1, Sash1, St6gal1, Loxl3, Ank, Abhd3,
Rinl, Cdh12, Inpp5k, Neurl1b, Snn, Ip6k2, Rhod, Csgalnact1, Phex, Tpbgl, Slc25a36, Pcmtd1, Plin3, Pcmtd2, Wdr81, Hectd3, IFI27L2, Cd276, Bcas3, Pxylp1, Aifm2, Aknad1, Rilpl1, Scn1b, Lztr1,
Def6, Mmp28, Trim21, Pros1, Stat2, Emilin1, Il1r1, Nacc2, Fam13a, Rbm43, Rgl1, Cyp39a1, Mkrn1, Emp2, Atp13a2, Susd6, Ptp4a3, Trim7, Rasgef1a, Carhsp1, Slc5a5, Flrt3, Gpnmb, Cd300lb, Bmal2,
B3gnt8, Hap1, Narf, Bnip3l, Selenom, Efna4, Foxo3, Myom3, Angpt2, Ube2h, Pik3r1, Crbn, Tef, Zkscan14, ISOC2, Sesn2, Ido2, Tmc6, Oga, Eipr1, Foxn3, Clu, Tbc1d17, Epn2, Slain1,
Aldh3a1, Klc4, Ccdc68, Map2k6, Ogdhl, Ppargc1a, Rnf167, Fzd1, Slc43a2, Fam180a, Ctps2, Adcy6, Neurog2, Ano3, Mapk8ip1, Aig1, Fbh1, Fndc3a, Rigi, Zdhhc15, Fbxw4, Ypel2, Abr, Mcoln2, Pdcd4,
Yipf1, Tm7sf3, Slc66a3, Dnah2, Itga2b, Gas7, Sh3bgrl, Parp11, Cep97, Itprid1, Tbc1d8, Kcnh5, Qsox1, Emilin2, Dyrk3, Dpyd, Hdx, Cdk19, Klrg2, F8, Hltf, Nek8, Chd6, Lif, Rpl10,
Mpv17l, Nt5e, Tmem140, Ddit4, Gramd1b, Tcn2, Bbs7, Hmcn2, Itm2b, Ifi35, Sec14l5, Dgka, Gpsm2, Cpt1a, Add2, Mtmr11, Marchf9, Dmpk, Hgsnat, Mpp1, Rnf145, Reps2, Il15, Erbin, Smarca2,
Gsap, Ccpg1, Jag1, Asb7, Bbc3, Fbxw9, Orai2, Tgm5, Ctdsp2, Ctsh, Pdgfrb, Bhlhe22, Ca5b, Cerk, Bhlhe41, Dtx4, Cstb, Sbk1, Septin9, Olfm1, Mgat3, Slc25a27, Rcan3, Mxi1, Ap3m2,
Kif3c, Hbp1, Zfp523, Decr1, Kdsr, Lmbrd1, Xdh, Sord, Dysf, Acbd5, Cirsr, Rev1, Ptgr2, Ptpdc1, Mtmr3, Sox4, Acads, Dlgap2, Sema6c, Spice1, Tmem9, Elk1, Syt1, Lamp2, Cda, H1f10,
Ephb6, Adss1, D2hgdh, Gatd1, Niban1, Tax1bp1, CIST1, Inka1, Adrb2, Csad, Slc67a2, Bmf, Cds2, Pfkfb2, Arrdc2, Ccl2, Atp13a4, Npc2, Hid1, Gm2a, Mturn, Phkb, Ip6k1, Thbs3, Klhl42,
Snrk, Ubald2, Dio2, Cyth1, Sp100, Ctsd, Aldoc, Rnasel, Dcxr, Pnkd, Pierce1, Eda2r, Mfge8, Ahi1, Wnt10a, Adarb1, Cyb5a, App, Eeig1, Zfp365, Slc2a9, Mxra7, Dmrta1, Nme3, Tcaf1,
Insig2, Itgbl1, Cercam, Trp53inp1, Dnm3, Nudt22, Sncg, Tbc1d32, Gabre, Ctxn1, Chpt1, Tmem167b, H13, Trnp1, Anxa4, Eif2ak3, Bst2, Fbxo34, Auh, Kif26b, Zfp219, Apaf1, Sulf2, Fndc10, Tent5a,
Adgrg1, Apbb1, Ccn5, Mdm4, Rgmb, Arnt2, Itgax, Dennd2b, Commd3, Il17rb, Tmem50a, Map1lc3a, Grn, Dbp, Id2, Nucb1, Myo6, Perp, Fut7, Syt17, Tia1, Dhx58, Neil1, Tyk2, Rnf169,
Adamts4, Tlr4, Ttc33, Crebrf, Ankrd22, Cd80, Tor4a, Pik3r2, Hapln3, Ak1, Retreg2, Tdo2, Ttc39a, Tlr3, Pigp, Plek2, Serinc5, Vav3, Trpv2, Napb, Gpr87, Gramd1a, Odad2, Klhl24, Plch2,
C1qtnf1, Cish, Fam32a, Itgb5, Akt3, H1f0, Ngfr, Slc40a1, Gnpda2, Canx, Fbxl3, Napepld, Myo5c, Dyrk1b, Wdsub1, Hexb, Irgq, Sstr3, Olfml2b, Zfp128, Fuca1, Ubtd1, Cdkn1b, Sync, Ift122,
Nicn1, Smad6, Inka2, Pdrg1, Add1, Tprg1l, Gnpda1, Asap3, Parp12, ZNF839, Rab36, Plekhg6, Cyb561, Rin2, Ypel3, St3gal4, Ssc5d, Fut8, Frk, Cyp26b1, Ypel5, Plce1, Arhgap27, Rab7b, Ccdc27,
Thsd4, Fam117a, Zscan21, Tcf7l2, Cotl1, Sema6d, Prrg4, Cox7a2l, Cxxc4, Slc38a6, Yipf3, Natd1, Rfx5, Rundc3b, H2az2, Map4k2, Acox3, Usp18, Cln8, Tmem229b, Pdzrn3, Cul7, Pmm1, Galnt15, Tmem150a,
Ccdc88c, Xaf1, Ano10, Tor3a, Ltc4s, Abhd5, Frmd8, Dnal4, Hk1, Amdhd2, Ube2l6, Nkiras2, Rnf32, Paqr8, Tmx4, Camk1, Klhl28, Zfand5, Grem1, Pick1, Spg21, Parp9, Klf9, Arhgap6, Itga1,
Phtf1, Prkcb, Ypel1, Zbtb4, Ap5s1, Wwtr1, Zfand2a, Tcp11l2, Itga8, Ctso, Sesn3, Ephb4, Tspan12, Sun2, Fam43a, Pik3r3, Plk5, Stox1, Col4a6, Fbxo3, Mybl1, Pdgfra, Megf6, Dock10, Marchf8,
Wdr45, Wdr6, Glb1l, Cxcr4, Tmem65, Crebl2, Stk25, Cln3, Marcks, Foxred2, Ly6e, Mettl27, Pnpla7, Ca13, Sorl1, Trpv4, Slc19a2, Samtor, Ccng2, Ppp1r9b, Ephx1, Btc, Ralgds, Psrc1, Aldh4a1,
Chmp5, Fbxo32, Lysmd4, Adgra1, Kcne5, Ckap2, Trps1, Trp53inp2, Nagk, Polk, Gtpbp2, Dnajc28, Baiap2, Vps26c, Dctn2, Mtnr1b, Crot, Thrb, Gprin3, Inpp1, Rnase4, Hes6, Pbxip1, Gjc2, Pllp,
Tnfrsf9, Glp1r, Nxn, Otop1, Notch3, Cpq, Pdzd7, Dchs1, Plxdc1, Hp1bp3, Atraid, Dzip1, Zer1, KIAA0040, Fam171a2, Sh2d5, Ppm1h, Oxld1, Sirt2, Mapkbp1, Rab5b, Pltp, Fam234a, Gnaz, Gna15,
RHCE, Gpr108, Sft2d2, Psmb9, Lgals3bp, Thnsl2, Hspb8, Calcoco1, Krt15, Man2a2, Dixdc1, Mdm2, Heg1, Acad8, Prss12, Pnpla8, Mat2b, Cdc42bpg, Aqp1, Ccl5, Parp10, Gabarap, Arap2, Kansl1l, Gpr132,
Plat, Lipa, Heca, Krt8, Ckb, Vwa7, Kctd2, Nptx1, Bmp2, Tmem169, Tubb4b, Sting1, Tuba1a, Wfdc3, Prdm6, Fbxl20, Maf, Rnf41, Matn1, Btbd2, Tcea3, Rhbdl2, Eid1, Tmub2, Gla,
Abtb1, Vsir, Tnxb, Dhrs7, Rai2, Etfrf1, Galt, Kitl, Esyt3, Wdr72, Chdh, Trib2, Zfyve1, Hsd17b11, P3h3, Megf10, Arhgap18, Dcaf8, Klhl26, Armcx1, Cp, Idua, Tcim, Arsa, Afap1l2,
Mettl21a, Rgs17, Bcl2l11, Rab13, Nck2, Tmem255a, Nectin4, Irf7, Slc25a45, Aph1b, Ghitm, Misp, Shc1, Shc2, Prps2, Sdsl, Naaa, Gfra4, Bsnd, Tecpr1, Krt13, Marchf4, Mpp7, Snx33, Cd81,
Hs1bp3, Dglucy, Acsm4, Ccser2, Mxd1, Masp1, Ube2b, Sec31b, Pou2af3, Pid1, Syngr1, Scara5, Igf2r, Pld3, Kif9, Ppp3ca, Cdhr1, Fez1, Agpat4, Atoh8, Gpr146, Atosa, Dtx3l, Cdc42ep2, Ip6k3,
Tmem179, Idh1, Dnpep, Atg14, Tmem207, Il1rn, Hyal1, Fas, Acss2, Wdr13, Wdr91, Mamstr, Tmem86a, Tceanc, Pla2g7, Mindy4, Col4a5, Bphl, Tgfb3, Ropn1l, Wnt9a, Inpp5d, Pou2af1, Chmp1a, Tmem132a,
Stk4, Myd88, Aspa, Hao1, Golph3l, Sema6a, Hoga1, Ace, Mgll, Cpe, Ctsb, Pheta1, Lix1l, Tmem63b, Pcdh7, Celf5, Cep164, Klhl9, Acox1, Lamc1, Rhpn1, Prxl2a, Stmp1, Gprc5b, Usp22,
Fchsd1, Rab43, Irf9, Txndc16, Asb3, F13a1, Mitf, Exoc7, Slc14a1, Mindy2, Maml3, Acad11, Gdf15, Zfand3, Rap2b, Tubb4a, Dapk1, Foxl1, Map1lc3b, Cyp2u1, Cpne2, Hspa1a, Bcl11b, Tubb3, Nrep,
Lrrc75b, Siglec15, Cpne3, Tmem19, Acad10, Tes, Map3k7, Rap1gap, Chst2, Rabgap1, Wipi1, Dnase1l1, Cx3cl1, Rtkn, Dhx40, Tmem53, Id4, Ikbip, Ifih1, Klhl8, Mef2c, Atp6v1e1, Wnt6, Reck, Kdm5b,
Kdm7a, Gne, Hip1, Pgpep1, Uap1l1, P2rx4, Tfdp2, Vps18, Aldh1a3, Nr3c1, Mccc2, Plekha2, St3gal3, Tpp1

Down-regulated or lower (738):
Ltv1, Rhob, Rcc1, Dcun1d5, F2rl1, Sgf29, Spire1, Actg1, Tnk2, Pcdh19, Trip13, Eif4g1, Ajuba, Strn4, Nup160, Cnot9, Ddx56, Wsb1, Pold2, Fermt2, Chd8, Mthfd1l, Banp, Hars1, Socs6,
Cubn, Ddx27, Ice1, Ints1, Ncbp1, Ebna1bp2, Noc2l, Sema3e, Smyd5, Rrp9, Adam19, Brpf1, Fbln2, Tmpo, Pkp4, Smg5, Trib3, Niban2, Has1, Casp8ap2, Polr3d, Wnt7b, Mfsd2a, Hnrnpu, Cbx5,
Ttc7, Tmt1b, Hus1, Zfp280c, Mthfd2, Kmt5a, Bop1, Ly75, Coq10b, Otud4, Cluh, Noc4l, Erfe, Ndufaf4, Ahsa1, Rtel1, Hcfc1, Yars1, Nup107, Mast2, Lrpprc, Nup85, Nolc1, Arhgef18, Ankib1,
Scaf11, Plk2, Lclat1, Amotl2, Ier3, Mettl4, Itgb1, Cep192, Smpdl3b, Vcl, Atp10a, Slc35a4, Rras2, Itpripl2, Ark2c, Pds5a, Angptl4, Akap12, Trip10, Cxadr, Sacs, Ccn2, Fam72a, Col8a1, Irs1,
Tbl3, Ankrd11, Wnt7a, Blm, Tomm70a, Tnpo1, Havcr2, Maz, Usp15, Ubtd2, Dicer1, Snd1, Lats2, Smc5, Ctdspl, Mrps15, Trim27, Melk, Ptgs2, Smc2, Dusp3, Mybbp1a, Rrm1, Exo1, Cdca4,
Rapgef6, Shmt2, Spata19, Cdh18, Eif6, Ccnyl1, Slc25a22, Cct2, Ddi2, Mdn1, Tasor2, Actb, Nfkb2, Atm, Cyb5r1, Adsl, Timm50, Rif1, Utp20, Ros1, Mms22l, Tyms, Hmgxb3, Dis3, Fhl3,
Bcl2l13, Ldlr, Xpot, Usp9x, Pola1, Shmt1, Flnc, Nol9, Nup205, Baz1a, Wdr18, Rps6ka4, Ccne1, Bend3, a, Gjb3, Tacc3, Bcar3, Nol10, Clip2, Csk, Qtrt2, Fbl, Nifk, Wdhd1,
Exosc2, Rin1, Fmn1, Dusp9, Ctbp1, Mprip, Cep170, Dbf4, Klf16, Ezr, Mrps18b, Nop2, Topbp1, Grk6, Nup210, Usp24, Trim16, Fads3, Fez2, Ints5, Hes1, ZNF7, Ercc6l, Ccnd3, Cep135,
Fam91a1, Mier2, Wnk1, Cers6, Eif5a, Ccdc134, Camsap1, Polr3a, Ipo11, Fiz1, Sf3b3, Iws1, Gen1, Ddx21, Mtbp, Hk2, Zbed4, Itga3, Pmpca, Ugcg, Ruvbl2, Shld3, Mfhas1, Phgdh, Ranbp2,
Phykpl, Urb1, Epb41l4a, Greb1l, Pigk, Birc5, Nudcd3, Rfc1, Slc19a1, Gatad2a, Txnrd3, Phf5a, Tinagl1, Slc39a13, Chac1, Best3, Tnfaip3, Mcm10, Slk, Pdss1, Ftsj3, Knl1, Wdr46, Slc25a25, Tars2, Heatr3,
Ints15, H2ac4, Ipo5, Mtrr, Rassf5, Mtmr10, Kpnb1, Skp2, Ing5, Ap2a2, Ttll4, Nop56, Ccn4, Dusp5, Abcc1, Orc1, Ckap5, Prmt5, Il18rap, Dscc1, Or6k2, Rubcn, Tbl2, Epha2, Eif3b,
Usp48, Fem1b, Msln, Atic, Dcaf15, Wdr12, Ccn1, Entr1, Prkci, Rsl1d1, Nop16, Usp10, Top2a, Has2, Anapc1, Ippk, Pum3, Cdc25a, Iars1, Pomgnt1, Impdh1, Rab26, Ankrd27, Trmt2a, Exog,
Septin11, Syde1, Prpf4, Fosl2, Bnc1, Ccdc86, H2ac19, Dlx2, Shb, Mad2l1, Tfdp1, Tk1, Ide, Hsd17b2, Rbm28, Srsf2, Clspn, Ap2m1, Ncln, Tcp1, Ak5, Lsg1, Usp39, Pfkl, Pex5l,
Dhodh, Csf1, Slc35e1, Cnn2, Mars1, Thbs1, Chchd4, Bmp2k, Recql4, Map6, Ahctf1, Slc19a3, Ppan, Bmper, Cdc7, Ifrd1, Abl2, Prpf31, Hdgf, Mto1, Ppp1r15b, Smc6, Ube2j2, Pno1, Fbn1,
Igflr1, Ppid, E2f4, Tomm40, Ankrd13a, Polh, Tfip11, Fanca, Ssrp1, Mcm5, Ankrd1, Mcm2, Polr1b, Plcxd2, Gart, Xpo4, E2f7, Tnfaip1, Parp1, Erc2, Fancb, Heatr5a, Ddx20, Aurkb, Pspc1,
Xpo5, Tmcc3, Aatf, Gars1, Spc24, Bzw2, Taf2, Luc7l, Zfp36l2, KIF4A, Klf2, Polr3e, Cinp, Dut, Msh6, Ddx18, Dyrk2, Mcm3, Ifrd2, Ikzf2, Bhlhe40, Ptges3, Sf3a1, H2ac20, Umps,
Btaf1, Dnajc2, Heatr1, Iqgap3, Ctdp1, Tsr1, Brca2, Inpp4b, Tipin, Adamts1, Usp37, Nek6, Clpp, Srpk1, Nup214, Atrip, Ercc2, Styk1, Cdk12, Pkmyt1, Slc1a5, Hspa9, Nras, Rab30, Fbxl14,
Axl, Eif4a3, Pfas, Cct3, Prkar2a, Tpm4, Trim28, Cstf2, Bptf, Pabpc4, Ncs1, Ubl4a, Eprs1, Bms1, Pgs1, Ncam1, Zbtb35, Rbm15b, Hspa4, H1f4, Dna2, Mtf1, Nars1, Cars2, Cdr2,
Tns3, Atg4d, Senp1, Ppm1g, Stk4, Lig3, Flrt2, Ptprq, Rexo4, Kctd6, Ctps1, Foxa3, Tent4b, Yrdc, Tfrc, Nabp1, Ybx3, Chaf1a, Dcbld2, Mcmbp, Prpf8, Tcof1, Pold1, Prim1, Xpo6,
Gemin5, Mrpl47, Zc3h15, Polq, Oxsr1, Cdh2, Rasal2, E2f8, Gnl3, Vars1, Pwwp3b, Mcrip2, Syncrip, Kti12, Arglu1, Uck2, Macir, Rrp12, Ccm2, L3mbtl2, Abcf2, Ranbp1, Abcf1, Bicd2, Ccne2,
Champ1, Cep83, Il1rl1, Clasp2, Daam1, Bcat1, Tent4a, Fen1, Eaf1, Chsy1, Ccdc9b, Akt1, Ccdc137, Psph, Urb2, Ppp6r1, Tpr, Pus7, Supt16, Eml4, Gfm1, Atad2, Lyar, Hbegf, Nup155,
Nsl1, Mars2, Bdp1, Klhdc8a, Prmt3, Flnb, Cdk6, Wdr3, Dctd, Myo1c, Pdcd11, Ivns1abp, Wdr43, Sdcbp2, Clcf1, Col7a1, Apln, Rapgef2, Tsc22d2, Ung, Tcerg1, Cldn12, Emsy, Zfp800, Atp13a1,
Nsun2, Map2k3, Rttn, Pold3, Cdc42ep3, Rhobtb3, Epb41, Ehd1, Nup133, Espl1, Trub1, Il24, Znhit6, Nup153, Spon1, Ubiad1, Tbrg4, Eif2b3, Tead4, Dkc1, Prpf3, Kntc1, Src, U2af1, Uspl1,
Chaf1b, Rrp1b, Lrp8, Usp7, Pdss2, H3c13, Psat1, Hrob, Eea1, Siah2, Wdr55, Mutyh, Ube3c, Pole, Neurl4, Ak4, Pim3, Bcor, Maff, Tpbg, Enoph1, Hnrnpab, Pde12, Utp14a, Dph5,
Zyx, Suox, Nes, Sdad1, Stk40, Nav3, Skic3, Mapk6, Rgs16, Dhrs13, Bpnt1, Loxl4, Fabp5, Tdg, Pola2, Tcf19, Myc, Mogs, Atf4, Dnmt1, Htra2, Tjap1, Slx4, Lsm11, Aldh18a1,
Yars2, Grwd1, Slc7a1, Rmp64, Tnrc6a, Fnbp4, Dnajc21, Csrnp1, Anxa3, Ddah1, Haspin, Grk5, Nat10, Mcph1, Plaur, Zbtb18, Flna, Gdnf, Itga7, Cntnap4, Serpine1, Myo19, Nrg1, Srm, Fads2,
Tada2a, Crim1, Sart3, Lrr1, Mrps10, Steap2, Aldh1l2, Slc52a2, Nkapl, Fbxo5, Tubb1, Smarca4, Rrs1, Eftud2, Rmi2, Cep295, Elac2, Smtn, Nme6, Cdc6, Wdr74, Fancd2, Dlk2, Cdca2, Atad5,
Pard6b, Ehbp1l1, Slc29a2, Dtnb, Aars1, H3c1, Luzp1, Uhrf1, Serpinb2, Ppat, Helq, Fhdc1, Mcm6, Ddx11, Dnajc11, Dph2, Mrpl15, Secisbp2, Ubash3b, Mybl2, Map3k14, Bltp3a, Ncapg, Eif1ad, Gas2l1,
Ncapg2, Cdc42bpa, Odc1, Trim39, Son, Pclaf, Map1s, Mre11a, Rbm19, Tpst2, Tnc, Snapc4, Minpp1, Cdk2, Gtpbp4, Chtf18, Kcnc3, Uchl5, Cavin2, Mettl16, Mthfd1, Etf1, Polr1a, Bysl, Tspan9,
Wdr5, Hsp90aa1, Dock5, Ubr5, Rnd1, Mpdz, Haus6, Map1b, Mphosph10, Dhrs9, Mrto4, Pla2g4a

Study: GSE166315
